KIT knockdown 96h PC3
Homo sapiens, Enrichr library L1000 Kinase and GPCR Perturbations

Set type: genes differentially expressed after knockdown, knockout, mutation or overexpression of the named gene
Resource: https://clue.io/

Up-regulated or higher (300):
ABCF3 ACTB ACTG1 ACTL6B ACVR1B ADAM22 ADAMTS20 ADAT1 ADGRB3 AKAP5 APBB2 ASIC2 ATF5 ATP2B3 AZGP1P1 BCL2L11 BPNT1 BRF2 BTBD7 BTC BTG4 C5AR2 CACNG2 CBFA2T2 CBX2
CCDC69 CCL7 CD4 CDH9 CDK5R2 CDON CES1 CFAP43 CFAP46 CFAP68 CHAT CHRNB3 CHRNB4 CHRND COLEC10 COPE CROT CRX CSF2 CTAGE1 CYLC2 CYP2R1 CYP4F11 DBF4B DBT
DCAF4 DENND6B DNAH2 DNAH6 DOT1L EDRF1 ELK4 ELP6 EML2 EMSY F2RL2 F2RL3 FAM13C FAM224A FASTKD4 FBXO4 FBXW10B FETUB FEZF2 FGF22 FGFR2 FLJ11292 FLJ21369 FOXB1 FRMPD4
GARNL3 GBX1 GJA9 GLI2 GLRA1 GLRA3 GNAT2 GP6 GPR135 GPR173 GPR50 GPR63 GPR85 GRIN2B GRM1 GRM7 GSTO1 GTF2F1 GTPBP10 GUCY1A2 HCN4 HES2 HTN1 HTR1E HTR3B
ICAM5 IFNA1 IFNA10 IFNA16 IFNA4 IFNW1 IQSEC3 ITGB1 KCNH6 KCNK13 KCNK7 KCNQ2 KIAA0408 KIAA1654 KIF26B KIT KLHL36 KRTAP9-9 KXD1 LAMB4 LINC01565 LLPH LOC100093698 LOC100127886 LOC100130354
LOC100134713 LOC100287483 LOC100505960 LOC100507164 LOC100507424 LOC155060 LOC389906 LPCAT3 LRAT LRP6 LRRN2 MAGEB4 MAGEC2 MAP1LC3C MAP2K1 MAPRE3 MASP1 MAU2 MCPH1 MED25 MFSD11 MIF MIP MOCS3 MOSPD1
MTMR7 MYB MYCNOS MYF5 MYO16 MYO7B MYRF NCKIPSD NCR2 NEUROD4 NEUROG2 NGLY1 NKTR NOVA2 OCEL1 OMP OPRD1 OPRM1 OR10H2 OR1E1 OR2J3 OR2W1 OR7E24 OR7E87P PAK4
PAPOLB PART1 PCDH11X PCDHA2 PCDHA6 PCDHB8 PDE12 PDE6B PDHA2 PDZD7 PEX16 PEX5 PFDN6 PITPNM1 PITPNM3 PKD2L2 PLA2R1 PLAAT2 PMS2P3 POU6F2 PPIAL4A PPIEL PPP1R37 PRAMEF10 PRDM5
PRPF31 PRPF6 PUF60 QRICH1 RAB9BP1 RAD21L1 RAD52 RARS2 RAVER2 RBKS RBM26 RBM48 RECQL5 REM1 RFX3 RIC3 RIPPLY3 RNF167 RNF17 RORB RPL12 RPL22 RPL23A RPL24 RPL3
RPL7 RPLP1 RPS14 RSPH14 SAP18 SETD2 SH2B2 SIK2 SIN3B SLC12A4 SLC13A4 SLC25A22 SLC25A30 SLC2A11 SLC6A7 SLC9A3 SMG7-AS1 SMR3A SNAPC4 SOX30 SPATA31F2P SPATA6L SPICE1 SPIDR SPR
SQSTM1 SSTR2 STAP2 STX1A SUGP1 SUGP2 SURF2 TACR1 TARS2 TAS2R14 TAS2R3 TBC1D29P TBR1 TBX1 TEX12 THPO TIAL1 TIMP1 TLL2 TMSB4Y TNNI3K TRMT44 TRMT9B TRPC3 TRPM1
TSGA10 TSR1 TTC12 TTLL5 TTTY2 UBXN2B UNC45A UPK3B USP2 VAX2 VENTX VHL WDR25 WNT2B XPNPEP1 XPNPEP3 ZFR2 ZIM2 ZNF133 ZNF14 ZNF202 ZNF235 ZNF440 ZNF771 ZNF81

Down-regulated or lower (300):
TIMM9, HOXC11, PLOD3, MUC8, SLC22A11, GLP1R, PFKFB2, AURKC, ZNF695, AMHR2, VAC14, MTOR, HLA-DOA, QSER1, MAP3K13, CXCR6, RCAN3, H2BC13, PSPN, ARSB, CDKL2, TRIM10, YY2, IGHG1, ST8SIA5,
VPS13D, GIT2, GNPDA1, NLRP3, BAZ2A, HYAL4, KCNJ5, CTCF, SP4, OR2J2, H4C13, RASSF8, SEPTIN8, DCAF17, ZNF391, MSL3, HS3ST3B1, KLHL35, NF2, THRB, PCDHB1, FOXN1, F5, CUL4B, LRRC20,
DNAAF8, TBX10, CEBPE, CPNE7, DTNA, TBL1Y, SRSF2, KHDRBS1, MFN2, CDC25C, NAGA, CCDC102B, CHM, EPB41, BCL2L10, SLC39A2, TRIM46, FOXE3, RALB, VAMP5, NCR1, CYTH3, DCLRE1B, POLR2A, KCNH1,
ANAPC13, PDPR, RASA3, PTPRJ, HYDIN, TAOK3, JPT2, HCG9, SIM1, ETV7, DGCR8, TM2D1, SACM1L, VPS54, OXCT1, OR1F2P, SIRPB1, SNTA1, MTSS2, TSC22D2, PRKCG, NUDT7, KRT38, IFNA7, PDE11A,
CEACAM4, KIR2DS1, GJA8, ID2B, HAND2, AKIRIN2-AS1, ZNF442, GABRQ, TRBV10-2, TLE6, H2AZ2, SNTG2, IL21, EEF1AKMT2, SPINT3, EPOR, NPPA, TOP3B, PPARA, TMPO, CLEC4E, TAPT1, LFNG, TBC1D22A, NPFF,
SIGLEC5, OR7C1, NCOA2, MLL4, IKZF4, SIGLEC8, KCNA2, MON2, MAP3K6, ZNF287, RMI1, CDK2, TSPO2, ADCYAP1R1, INPP5B, FASLG, RTEL1, TRBC2, SOAT2, PBRM1, FAM153A, TRDMT1, RNF185, LOC644450, PPP2R2B,
GAPDH, EEF2KMT, PBOV1, DGCR11, RUNX2, PCDHGA9, LOC100294145, SMARCD1, EYA3, DHRS7, SKIC8, GPR31, OPRL1, CDH20, HTR5A, TUBA8, NOS1, PRDM10, C22orf46P, HTR7P1, IARS2, AVP, KLF12, PCDHGB5, NPHS1,
MAFK, CABP5, WDR62, SEMA6C, FOXRED2, LOC100131298, PRRG3, ZNF671, PPIL2, TRPV5, CDC27, CDCA4, LARP4B, POMT2, SCN10A, ESPN, GNGT1, TRPM3, LOC100507630, KRTAP5-9, OR7C2, RHO, FOXC2, PCDH1, DHRS1,
DSCC1, H1-6, PHF2, PADI4, GABRG3, PRSS53, RPS6, SLC19A4P, TTC38, TNFSF12, SYNJ2, BRD7P3, LINS1, PPFIA2, CLASP1, GDNF, OR1D2, CUBN, SEMA7A, NUBP1, B3GALT1, SP1, ZNF132, RANBP1, TRGV5,
APOL5, DYRK1A, SGCB, WNT1, CBL, TCL6, POLE, SPTBN4, HEYL, ASB1, UTP18, TNKS, GLRA2, OR52A1, MYT1, PKLR, AKR7A2, PRDM14, COQ2, CIITA, GPR45, EPM2A, CLCNKB, ANP32CP, SLC17A1,
SIGLEC7, CPTP, CCNK, PRY, MIR600HG, RPS20, DZIP3, SH3BP2, EMC1, PSG11, GP5, IGKV1D-8, CEACAM3, FGF23, PRKG2, MFF, ACSL6, DNMT1, C16orf95, CLTA, C3orf36, LOC100507284, CFAP70, P2RY10, JPH2,
TLR8, TBX5, SETD3, CASS4, TRPC2, CLCN1, TFEB, MAST1, RPS16, IMPG2, FGF5, NAA15, VENTXP1, MTHFR, EPO, CENPO, CHRNA10, JADE2, PHAF1, SNTB2, KIR3DX1, TMC7, C13ORF41, RASA1, PRKG1
